Organism: Homo sapiens
Source: Enrichr library HDSigDB Human 2021
Set type: gene signatures collected for Huntington's disease research
Resource: https://www.hdinhd.org/

Genes (490):
ABCC12, ABHD1, ABI2, ABI3BP, ACSS1, ACTA2, ADAM1A, ADAMTS3, ADAT2, AEBP2, AFF1, AFG2B, AIRN, AJAP1, ALB, ALDH2, ALDH7A1, ALDOC, ALPK2, ALS2, ANK2, ANK3, ANKRD13C, ANKRD33B, ANKS1B,
AP4M1, APOA1, APOD, AR, ARFGEF1, ARHGAP21, ARHGAP26, ARHGAP31, ARHGAP32, ARHGAP5, ARHGEF33, ARPP21, ARRDC2, ATF7IP, ATP10A, ATP10D, ATP2A2, ATP2C1, ATP8A1, ATXN2, B3GALT1, B3GALT6, B3GNT5, BACE1, BCAT1,
BEAN1, BID, BLOC1S6, BRAF, BRI3BP, BTBD7, C2CD5, CAB39L, CABCOCO1, CABLES1, CACNA1A, CALB1, CALD1, CAMK2D, CAMK4, CAMTA1, CBFA2T2, CBFA2T3, CBLB, CD47, CD59, CD99L2, CDC20, CDKN1B, CDON,
CEBPD, CEMIP, CENPB, CEP162, CEP72, CGNL1, CHI3L1, CHIC1, CHM, CHML, CIART, CISD2, CIT, CKAP5, CLDN34, CLDN5, CLIP1, CLMN, CLPX, CMYA5, CNMD, CNTN2, COL3A1, CORO6, COX18,
CPNE8, CREG1, CRIPTO, CRIPTO3, CRLF2, CSNK1A1, CTXN3, CUX1, CWC22, CXCR4, CYP3A43, CYP3A5, CYS1, CYTH3, DAGLB, DBNDD2, DCLK1, DCTD, DCTN4, DCUN1D1, DDX50, DEPDC7, DIAPH2, DLC1, DLGAP1,
DMP1, DNAAF9, DOCK4, DPH5, DTNB, DYNLL1, EBF2, ECE1, EIF4G3, EIF5A2, ELMO1, ELMO2, ELOVL7, ENAH, EP400, EPB41, EPB41L1, EPB41L4A, EPHB2, EPS8L1, ETNPPL, EVA1A, F3, FABP1, FABP7,
FAM107A, FAM107B, FAM168A, FAM227B, FAM241A, FAM32A, FAM53B, FAM81A, FAR2, FBXW11, FBXW2, FGF11, FMO2, FOSL2, FOXO3, FRY, FSCN1, FTO, FUNDC2, FUT8, GAK, GALC, GARNL3, GBP1, GBP2,
GBP3, GCNT1, GGCT, GNAL, GNG4, GPR176, GRIA3, GRIK1, GRIK2, GRIP1, H2AC18, H2AC19, HAUS2, HEBP2, HES3, HFE, HMBOX1, HMCN1, HOMER3, HSPA1A, HSPA1B, HUNK, ICMT, IGFBP6, IL15,
IL1RAP, IQCJ-SCHIP1, ISOC1, IVD, JAG1, JMJD7, JMJD7-PLA2G4B, KALRN, KANSL1, KANTR, KCNG4, KCNMA1, KCNQ1OT1, KDELR2, KDM2A, KDM5B, KIAA1217, KIF5B, KIRREL3, KITLG, KLHL42, KRT25, LGR5, LHFPL3, LMAN1,
LPGAT1, LPP, LRRC4C, LSM1, LTBP2, LY86, MAGI1, MAP2, MAP7D2, MARCHF4, MBTD1, MCM6, MCM8, MECR, MED15, MEIS1, MERTK, MGAT5, MMP2, MOSPD3, MPZL2, MRLN, MRPL9, MSI2, MT1X,
MT2A, MTSS1, MTTP, MTX3, MXRA7, MYCBP2, MYCL, MYCLP1, MYLK, MYO7A, NAA11, NADSYN1, NAV2, NCAM1, NCBP3, NECTIN4, NEDD4L, NEFH, NEU2, NEURL1, NEUROD6, NEXN, NFKBIA, NINL, NIPSNAP2,
NKTR, NLK, NORAD, NOS1, NRIP2, NRIP3, NRK, NRXN1, NSF, NTNG1, NUDT16, OCIAD1, OGA, OGFRL1, OLFM4, OLFML1, OPN3, OSBPL3, P2RX7, PAIP1, PAK3, PAK5, PAN3, PAQR7, PCDHB4,
PCDHB5, PCDHGC4, PDE1C, PDE4D, PDE4DIP, PDE5A, PDIA3, PEBP1, PEX1, PEX13, PGR, PHACTR2, PHF21A, PHF6, PHIP, PLA2G4B, PLA2G4E, PLAAT1, PLCXD2, PLEKHD1, PLXDC1, POLB, PPARGC1A, PPCDC, PPIP5K1,
PPM1E, PPP1R16B, PPP1R2, PPP1R2B, PPP1R2P1, PPP4R3A, PPP6R3, PRKAB2, PRL, PROCR, PRR5, PRRT4, PRSS35, PRXL2C, PSD2, PTCHD4, PTEN, PTHLH, PTPN2, PXDN, QKI, RAB1A, RAB39B, RABGAP1, RABIF,
RAPGEF6, RASSF2, RBM18, RBM39, RBM45, RBM5, RBM6, RERE, RET, RGS7BP, RGS8, RIF1, RIOK1, RIOK2, RLF, RNF10, RNF157, RNF39, RO60, RORA, RPL17, RSPH10B, RSPH10B2, RTN4, RUNX1T1,
RWDD3, S100PBP, SACM1L, SAMD12, SASS6, SCHIP1, SCN2B, SCN4B, SEMA6D, SEMA7A, SERINC3, SERPINA1, SERPINA3, SF3B3, SGIP1, SHANK2, SHISA4, SHISA6, SHISA9, SHROOM3, SLC12A8, SLC1A2, SLC22A15, SLC35A5, SLC5A1,
SLCO4A1, SLX1A, SLX1B, SMCO3, SMIM10L1, SNRNP200, SNX5, SORBS2, SPAG9, SPECC1L, SPIRE1, SPON1, SPTBN1, SRC, SRD5A3, SRRM3, SRSF2, SSBP2, SSR1, STARD4, STEAP2, STIL, STK35, STOX2, STRN3,
SUB1, SUGCT, SYCP1, SYNPO2, SYT1, SYT4, TANGO2, TCF12, TEX261, TH, THEM4, THYN1, TIA1, TJP2, TLK2, TMCC1, TMCO6, TMEM204, TMEM243, TMEM25, TMEM255A, TMEM47, TMEM87A, TNIK, TNNI1,
TOX3, TRABD2B, TRIM2, TRIM9, TRMT9B, TRPM3, TRPM7, TRPS1, TSPAN11, TTC28, TTC3, TTC39B, TUT4, TXNL4A, UBASH3B, UBB, UBC, UBE3A, UHMK1, VAT1L, VIPR2, WWOX, ZBTB16, ZDHHC14, ZFHX4,
ZFR, ZKSCAN3, ZKSCAN4, ZMIZ1, ZMYND8, ZNF235, ZNF266, ZNF365, ZNF561, ZNF562, ZNF593, ZNF880, ZSCAN29, ZWINT, ZZEF1

Set: Expression In Cerebellum Of 24 Mon Ataxin-2 KO Spinocerebellar Ataxia 2 Mice GSE55177
Study: GSE55177
